# Tramadol

Organism: Homo sapiens
Source: Enrichr library LINCS L1000 Chem Pert Consensus Sigs
Set type: genes differentially expressed after treatment with a drug or compound
Resource: https://maayanlab.cloud/sigcom-lincs/#/Download

Up-regulated or higher (243):
A2M, ADCY1, AMOTL2, ANPEP, AOX1, APLP1, ARHGAP29, ARMCX1, ARNT2, ASS1, ATG4B, ATP6V1B1, BEX1, BRD4, C2CD5, CA11, CA2, CACNA2D3, CCL4, CCL8, CCNE2, CD200, CD320, CD38, CD40,
CD53, CD9, CDC20, CDKN2C, CDR2L, CFB, CHGA, CHGB, CHMP4A, CHST15, CILP, CLEC11A, CNPY3, COL1A2, COL6A1, COL6A2, COL6A3, COLEC12, CPB1, CPM, CSNK2B, CTPS1, CX3CL1, CXCL10, CXCL11,
CXCL9, DCLK1, DCUN1D4, DDX39A, DEGS1, DEPTOR, DLD, DNAJB6, DNAJC12, DPM3, DTL, EFHD1, EIF5A, ELOC, ELP5, ENPP2, EPYC, ESR1, ESRRG, EVI2A, EXT1, FAM234B, FBP1, FGFR2, FUT1,
FXYD5, G0S2, GABRP, GATM, GBE1, GINS1, GNAS, GPR37, GRB7, GRIA2, GRPEL1, HEY1, HMGA1, HOXB2, HOXC6, IDH3B, IFRD1, IGFBP3, IKZF1, IPO13, ITGAM, KAZN, KCNK3, KDM5D, KIF14,
KRT23, KRT7, LAMA5, LAMP5, LGALS1, LGALS3BP, LPAR1, LPAR2, LRRC17, LY6E, MAPKAPK2, MCM2, MEIS2, MFAP5, MIF, MKKS, MMP7, MNAT1, MRPS16, MRPS2, MSLN, MSMB, MUC16, MYRF, MYT1L,
NAV3, NCAM1, NCAPD3, NEFH, NEFM, NELFB, NELFE, NHP2, NID1, NID2, NLGN4X, NME1, NME4, NR1H2, NRCAM, NRIP3, NTS, NUSAP1, NVL, NXN, NXT1, OLFML2A, P3H2, PAK1IP1, PAM16,
PCLAF, PCNA, PCP4, PCSK2, PDE4A, PDLIM3, PEG3, PIN1, PITPNC1, PLAAT3, PLCB1, PLEK, PLEKHF2, PLK2, PLXNA2, PLXNC1, POLE2, POLR2I, POLR2L, PRKAR2B, PRSS8, PSAT1, PSD3, PSTPIP2, PTGDS,
PTGER3, PTX3, PUF60, RAI2, RAP2C, RCAN1, RCAN2, REEP1, RFXANK, RNH1, RPS4Y1, RTN1, RTN2, RUFY3, S100A4, S100A8, S100P, SAMSN1, SELENOW, SEZ6L2, SH3GL3, SHOX2, SIX1, SLCO4A1, SLPI,
SMARCD3, SMTN, SMYD3, SNAP25, SNRPB, SOCS2, SOX11, SRC, SRGN, SRRT, ST6GALNAC5, STMN2, STUB1, SUB1, TAGLN3, TBC1D8, TBC1D9, TCF7L1, TEAD3, TGFB1I1, TIMM9, TIMP1, TIMP2, TIMP3, TMEM158,
TMSB15A, TNFSF4, TNNT1, TPD52L2, TSPAN15, TSPAN7, TWIST1, TXNL4A, TYMS, USP7, VEGFA, VLDLR, VSNL1, WASF1, ZFPM2, ZNF329, ZNF331, ZNF415

Down-regulated or lower (245):
C4BPA, SPRR1A, SERPINB1, CXADR, PLEK2, LTA4H, DDIT4, ATP10B, CXCL2, SKAP2, RELB, DUOX2, LGALS4, SERPINB3, ITGA6, CASP4, NKX2-1, AKR1C3, MMP3, KRT13, ATP1A1, TBC1D4, ADAM28, GSTT1, EPHB2,
ADA, RBMS1, E2F2, CSGALNACT1, GNA15, SWAP70, LYN, SCD, ADRB2, SLC38A1, LY6D, MKNK2, EHF, KDSR, SPRR3, MYCL, SLC17A5, IFI6, SLC27A2, KRT6B, FKBP11, CDK14, SLC2A1, ALDH1A1, CEACAM6,
R3HDM4, FGFR3, HSP90AA1, FABP1, SPINK1, GLUL, CRKL, TSC22D1, CYP51A1, UBE2E3, CLCA4, HPGD, ECM1, MAP7, CCL18, RGS13, HMGCS1, EREG, RNF128, MBOAT7, MYO1B, KRT6A, KLF4, DNMBP, F2RL1,
ABCA6, ALDH5A1, STEAP1, GDI2, S100A7, TNNC1, FUCA1, PERP, SELENBP1, PFKFB3, C1RL, ADD3, KLF6, ALDOC, AMDHD2, ABHD6, PRKCQ, CDKN1A, JCHAIN, SPRR1B, SLC39A8, CD59, POR, ABI1, MCL1,
DMBT1, SFTPA2, DSG3, EEIG1, IFI27, FOXC1, RUBCNL, APOL1, AHNAK, LASP1, TCN1, GPX3, HERPUD1, TMEM134, RRAGD, TSPAN13, TTN, CXCL8, FERMT1, CPA3, SPINK2, SPAG6, CLCN3, APLP2, LBH,
UGT2B17, NEBL, SEL1L3, PHYH, APOLD1, PLSCR4, GSTA1, ABLIM1, WSB2, TSPAN1, CEACAM5, ZG16, TFPI, ADAM10, SERINC3, PCK1, SHC1, CD163, ATP6V0E2, HMGCS2, MEF2C, SGK1, R3HDM2, SPINK4, NR1I2,
GALNT3, SVIL, OASL, AKR1B10, TFF1, SLC67A1, TMT1A, COL14A1, MXI1, PLN, GDE1, MAOA, AGR2, MSMO1, MYH11, FAXDC2, INSIG1, SAMD9, ATP8A1, PROM1, TTR, MALL, MSRB2, CXCL5, IFI16,
SERPINB5, MYOM2, OGA, CEACAM7, SERPINA3, NPC2, ALCAM, MAGEA3, DIO2, BCL11B, MAPK1, COL15A1, PEBP1, NFATC3, PPBP, CTSS, HTATIP2, CH25H, MARF1, TUBB2A, COXFA4L2, SELL, FABP7, EIF3M, AMACR,
TMBIM6, ACSL5, HSD17B4, HOPX, PLA2G2A, C6, PFKP, MUC2, SLC1A1, CLCA1, WFDC1, DNAJC10, CHPT1, DPEP2, EDN3, TSPAN8, HMOX1, NOX1, TFF3, HS3ST1, SPRR2B, SELENOP, CLCA2, PMEPA1, BIN1,
EFCAB14, OXA1L, MAFB, DCLRE1C, NR0B1, AREG, SDCBP, KRT20, PI3, TBX3, ATP6V1D, SLC2A10, KDM3A, GPX2, NMRK1, SERPINB4, TMEM97, NAP1L1, KCNJ15, PLEKHB1
